omeprazole-2828
Homo sapiens, Harmonizome dataset CMAP Signatures of Differentially Expressed Genes for Small Molecules

Set type: small molecule perturbation
Association: gene-small molecule associations by differential expression of gene following small molecule perturbation
Measurement: gene expression by microarray

Increased expression (100):
ABCB9 ACTN2 ADH7 AHCYL1 ALDH1A3 ARHGEF2 ATG3 ATP6V1C1 ATPAF2 BIN1 C6 CACNA1A CACNA1H CD84 CLMN CLU CNR2 CPNE7 CT62 CTIF CYP1A1 CYP1B1 DLC1 DLGAP4 DLX2
DMXL2 DOK4 DVL3 ELN ELOVL5 ERP44 ETV4 FAM30A FEZ1 FMO4 GABRB2 GMPR GPSM3 GSTT4 IGLL3P IL27RA IL2RG ITGA9 JMJD4 KDM8 KLHL28 LEPR LY6D MAPK8IP2 MBD3
MCF2L MINDY3 MMP2 MSL3 MYL6 NCALD NEDD9 NHERF2 NOD1 NOP16 NR4A1 OR2S2 PCDH9 PI4K2A PPFIA3 PRDM2 PRICKLE3 PVT1 RCBTB2 RNF19B RPAP1 SAMD4B SCN11A SEC14L2 SEMA3F
SGK2 SH3BP2 SLC66A1 SNHG14 SOX3 SPTA1 TBC1D2 TBL2 TIPARP TMEM63A TNKS TSC22D4 TSPAN9 UBE3A UBQLN4 USF2 USP34 USP7 VDR VIPR1 ZNF3 ZNF350 ZNF419 ZNF592 ZNF862

Decreased expression (99):
- HTR1E (5-hydroxytryptamine receptor 1E)
- GATA4 (GATA binding protein 4)
- ZNF639 (zinc finger protein 639)
- CDK20 (cyclin dependent kinase 20)
- MFAP2 (microfibril associated protein 2)
- DEAF1 (DEAF1 transcription factor)
- SMPDL3B (sphingomyelin phosphodiesterase acid like 3B)
- LIN7B (lin-7 cell polarity scaffold B)
- WDR62 (WD repeat domain 62)
- SLC25A23 (solute carrier family 25 member 23)
- MSMB (microseminoprotein beta)
- CTDP1 (CTD phosphatase 1)
- STEEP1 (STING1 ER exit protein 1)
- ULBP2 (UL16 binding protein 2)
- ATP8B2 (ATPase phospholipid transporting 8B2)
- IFT81 (intraflagellar transport 81)
- KCNK15 (potassium two pore domain channel subfamily K member 15)
- CCP110 (centriolar coiled-coil protein 110)
- CYP26A1 (cytochrome P450 family 26 subfamily A member 1)
- C1orf159 (chromosome 1 open reading frame 159)
- SARS2 (seryl-tRNA synthetase 2, mitochondrial)
- SLC25A21 (solute carrier family 25 member 21)
- FER (FER tyrosine kinase)
- MAP3K2 (mitogen-activated protein kinase kinase kinase 2)
- AHDC1 (AT-hook DNA binding motif containing 1)
- ZNF767P (zinc finger family member 767, pseudogene)
- RNF19A (ring finger protein 19A, RBR E3 ubiquitin protein ligase)
- UBXN6 (UBX domain protein 6)
- LOC390998
- CCNO (cyclin O)
- NDUFAF7 (NADH:ubiquinone oxidoreductase complex assembly factor 7)
- FBXL6 (F-box and leucine rich repeat protein 6)
- CTNNBIP1 (catenin beta interacting protein 1)
- GTF2I (general transcription factor IIi)
- MVD (mevalonate diphosphate decarboxylase)
- CYP2R1 (cytochrome P450 family 2 subfamily R member 1)
- KLK5 (kallikrein related peptidase 5)
- LZTS3 (leucine zipper tumor suppressor family member 3)
- FNTB (farnesyltransferase, CAAX box, subunit beta)
- RPL13P5 (ribosomal protein L13 pseudogene 5)
- VGF (VGF nerve growth factor inducible)
- TMPRSS3 (transmembrane serine protease 3)
- ARSB (arylsulfatase B)
- BMAL2 (basic helix-loop-helix ARNT like 2)
- SCN1B (sodium voltage-gated channel beta subunit 1)
- SLC39A7 (solute carrier family 39 member 7)
- ZMAT5 (zinc finger matrin-type 5)
- MATK (megakaryocyte-associated tyrosine kinase)
- GNL1 (G protein nucleolar 1)
- KIAA0319L (KIAA0319 like)
- SSBP3 (single stranded DNA binding protein 3)
- ERCC4 (ERCC excision repair 4, endonuclease catalytic subunit)
- TTLL1 (TTL family tubulin polyglutamylase complex subunit L1)
- TFF2 (trefoil factor 2)
- XK (X-linked Kx blood group antigen, Kell and VPS13A binding protein)
- RLN2 (relaxin 2)
- CA11 (carbonic anhydrase 11 (inactive))
- SLC16A6 (solute carrier family 16 member 6)
- RASAL1 (RAS protein activator like 1)
- SEMA4D (semaphorin 4D)
- PIM2 (Pim-2 proto-oncogene, serine/threonine kinase)
- CCDC186 (coiled-coil domain containing 186)
- SLC27A6 (solute carrier family 27 member 6)
- SMG1 (SMG1 nonsense mediated mRNA decay associated PI3K related kinase)
- VASH2 (vasohibin 2)
- LYPD1 (LY6/PLAUR domain containing 1)
- EFNA3 (ephrin A3)
- TENT5C (terminal nucleotidyltransferase 5C)
- ARHGEF17 (Rho guanine nucleotide exchange factor 17)
- MBTD1 (mbt domain containing 1)
- DGAT1 (diacylglycerol O-acyltransferase 1)
- H2AC17 (H2A clustered histone 17)
- MRM1 (mitochondrial rRNA methyltransferase 1)
- ADGRE5 (adhesion G protein-coupled receptor E5)
- PDPR (pyruvate dehydrogenase phosphatase regulatory subunit)
- PRKAB2 (protein kinase AMP-activated non-catalytic subunit beta 2)
- ZNF668 (zinc finger protein 668)
- WLS (Wnt ligand secretion mediator)
- QTRT1 (queuine tRNA-ribosyltransferase catalytic subunit 1)
- GUCY1B2 (guanylate cyclase 1 soluble subunit beta 2 (pseudogene))
- ZKSCAN3 (zinc finger with KRAB and SCAN domains 3)
- TDRD1 (tudor domain containing 1)
- GNAZ (G protein subunit alpha z)
- TINF2 (TERF1 interacting nuclear factor 2)
- BGLAP (bone gamma-carboxyglutamate protein)
- RFNG (RFNG O-fucosylpeptide 3-beta-N-acetylglucosaminyltransferase)
- GBP2 (guanylate binding protein 2)
- PTK6 (protein tyrosine kinase 6)
- FKBP10 (FKBP prolyl isomerase 10)
- DUSP13B (dual specificity phosphatase 13B)
- ARMC6 (armadillo repeat containing 6)
- TRIM25 (tripartite motif containing 25)
- ZNF623 (zinc finger protein 623)
- VEGFC (vascular endothelial growth factor C)
- CBX4 (chromobox 4)
- STARD3 (StAR related lipid transfer domain containing 3)
- SERPINA5 (serpin family A member 5)
- H2BC17 (H2B clustered histone 17)
- ZNF189 (zinc finger protein 189)
